Rna-Sequencing Liver Overexpressing Mir-30C GSE70352 2
Mus musculus, Enrichr library RNAseq Automatic GEO Signatures Mouse

Study: GSE70352
Set type: genes differentially expressed between conditions of a GEO RNA-seq study

Up-regulated or higher (250):
Abcg3 Abr Adam8 Adap1 Ahnak Akr1b1 Aldh1b1 Aldh3b1 Alpk1 Anxa1 Apbb1ip Apcs Aprt Arhgdia Arhgdib Armcx4 Arpc1b Arrdc1 As3mt Atp1a3 Atp5if1 Bcl2a1b C3 C3ar1 C5ar1
Ca13 Camk1d Capg Cpb2 Caskin2 Ccdc80 Ccl5 Ccl6 Cd180 Cd300lf Cd44 Cd53 Cd63 Cd68 Cd84 Cd93 Cdt1 Cfb Clec7a Clic1 Col1a1 Col1a2 Col3a1 Col4a1 Col4a2
Coro1a Coro2a Cotl1 Cpne8 Cpxm1 Csf3r Csrp1 Ctsb Ctss Cxcl9 Cyba Cyp4f18 Cyth4 Dhcr7 Dnah1 Ehd4 Elf4 Elmo1 Emb Emp1 Emp3 Esyt1 Fcer1g Fgl1 Fgr
Flna Flot1 Fmnl1 Fxyd5 G6pdx Galnt6 Gla Gltp Gnat1 Gng2 Gpnmb Gpr137b Gpr35 Grn H2-D1 H2-Q4 H2-Q6 H2-Q7 H2-T22 H2-T23 Hip1 Hp Hpx Icam1 Ifi27
Ifi27l2a Ifi27l2b Ifi30 Ifit2 Ifitm3 Il10rb Inpp5d Iqgap1 Irak3 Irf7 Irf8 Isyna1 Itgam Itgax Itgb2 Itih3 Itih4 Kcnab2 Laptm5 Lcn2 Lgals3 Lgals3bp Lgmn Lilrb4a Lilrb4b
Lpl Lrg1 Lsp1 Ly6a Ly6c2 Ly6e Ly9 Lyz2 Man2b2 Marcks Mcrip1 Mfsd12 Mmp12 Mmp14 Mmp8 Mmp9 Mpeg1 Ms4a6b Ms4a6c Msn Msr1 Msrb3 Mt1 Mt2 Psap
Mx1 Myo1f Myo1g Myo5a Myof Nol3 Npc2 Cnp Nrros Nupr1 Oas1a Oas1g Oas3 Orm1 Orm2 Orm3 Osbpl7 Otulinl P2ry6 Parp10 Parvg Pbxip1 Phf11b Phf11d Pik3r5
Pkm Pla2g7 Plac8 Plcg2 Pld3 Plek Plxnb1 Ppm1h Ppt1 Psmb8 Ptafr Rab7b Rab8b Rap2b Reep5 Rfc2 Rnase4 Rnf138rt1 Rogdi S100a6 S100a9 Saa1 Saa2 Saa3 Samhd1
Sdsl Selenon Selplg Sema4d Serpina3n Serpinb9 Sfxn3 Sh3bgrl3 Sh3pxd2b Shisa5 Sirpa Slamf7 Slc11a1 Slc13a3 Slc13a5 Slc15a3 Slc37a2 Slc39a4 Slc3a1 Lat2 Slc7a8 Slfn1 Slfn2 Slfn4 Sorl1 Sparc
Specc1 Spon1 Ssbp4 Syt12 Tagln2 Tapbp Tcirg1 Tifab Tlr13 Tm6sf2 Tmem176a Tmem176b Tmem268 Tmem51 Tmem86b Tmsb10 Tmsb4x Tor3a Tpd52 Treml2 Tspan9 Uap1l1 Vcam1 Vim

Down-regulated or lower (250):
A1cf, Aadac, Abca8a, Abcb10, Abcg2, Abhd18, Abhd6, Acaa1b, Acaa2, Acadsb, Acot1, Acot4, Acox1, Acsl1, Acsm3, Acvr2a, Agmo, Ahctf1, Akr1c14, Aldh3a2, Aldh6a1, Alg11, Angptl6, Arfgef1, Arhgap42,
Arid4a, Arih1, Arl5b, Atf1, Atp13a3, Atxn1, Bach1, Bach2, Bdh2, Bkgd, Bpnt2, Brd10, Btbd1, Ca3, Ccdc107, Ccdc157, Cebpg, Ces1e, Ces1f, Ces2a, Ces2c, Ces4a, Chordc1, Chuk, Clcn3,
Clec4f, Cln8, Cmtm4, Cmtm6, Cnmd, Cnst, Col27a1, Cpeb2, Cpox, Csnk1g3, Cyp2d40, Cyp2u1, Cyp3a11, Cyp4a12a, Ddx3x, Ddx3y, Decr1, Dennd4a, Dlc1, Dmgdh, Dnmbp, Dusp16, Dusp4, Eci1, Ecm1,
Edem3, Eea1, Ell2, Enpp2, Fabp1, Fam107b, Fcna, Fgd6, Fgf1, Fnip2, Gadd45a, Gbe1, Gbp2b, Gid4, Glyat, Gm5537, Gm9522, Gpd2, Gphn, Heca, Herpud1, Hhip, Homer2, Hsd11b1, Hsd17b4,
Hsd3b5, Ide, Idh3b, Idi1-ps2, Il1rap, Ing3, Inmt, Insig2, Ints6, Ints8, Ipo8, Jmy, Kat2b, Kcna2, Kdsr, Keg1, Kpna1, Kpna3, Krt23, Lactb, Lactb2, Ldah, Letm1, Lifr, Lin7a,
Lonp1, Lpin1, Lpin2, Lrp6, Lrrc28, Maff, Map3k7, Marchf8, Meig1, Mex3c, Mgll, Mia3, Mib1, Mims1, Mmadhc, Mmd, Mme, Mob1b, Mpc2, Mrpl38, mt-Nd4l, Mtfr1, Mttp, Mup-ps6, Mup-ps7,
Mup3, Myo6, N4bp2, N4bp2l1, Nadk2, Nars2, Nat8f6, Nbn, Ndel1, Ndufs1, Nfib, Nhlrc2, Nol8, Nr3c1, Nsd3, Ntm, Nudcd1, Nudt7, Opa1, Osbpl8, P2ry1, Pank3, Pbrm1, Pccb, Pcgf3,
Pcsk6, Pctp, Pdha1, Pdk1, Pdp2, Pex11a, Pgm2l1, Phtf2, Pi4k2b, Pias2, Pik3ca, Pla2g6, Pogk, Ppp1r3e, Ppp3ca, Prkaa2, Ptp4a1, Ptprd, Rap2a, Rarres1, Rbpms2, Reep3, Resf1, Rev3l, Rnf125,
Rora, Rusc2, Scrn3, Sdha, Sec23a, Sec24a, Serpina9, Sh3d19, Slc12a2, Slc22a28, Slc22a30, Slc25a16, Slc25a32, Slc25a33, Slc60a2a, Slc6a9, Slco1a1, Slco1b2, Smad4, Sntg2, Snx27, Sos1, Spast, Srsf4, Ssh2,
Stim2, Styk1, Suds3, Tbcel, Tfb2m, Thap6, Thrb, Tlcd4, Tm7sf2, Tm9sf3, Tmem245, Traf4, Tsc22d1, Tsc22d2, Ttll8, Ube3a, Ugt1a1, Ugt3a1, Ulk2, Vps37a, Vsig4, Vwa8, Yaf2, Zbtb20, Zfp982
